Organism: Homo sapiens
Source: Enrichr library LINCS L1000 Chem Pert
Set type: genes differentially expressed after treatment with a drug or compound
Resource: https://clue.io/

Up-regulated or higher (53):
- ABHD2 (abhydrolase domain containing 2, acylglycerol lipase)
- ADCY1 (adenylate cyclase 1)
- ANP32A (acidic nuclear phosphoprotein 32 family member A)
- APLNR (apelin receptor)
- APOA1 (apolipoprotein A1)
- ATG9A (autophagy related 9A)
- ATP6V0E1 (ATPase H+ transporting V0 subunit e1)
- BATF (basic leucine zipper ATF-like transcription factor)
- BHMT2 (betaine--homocysteine S-methyltransferase 2)
- BMP3 (bone morphogenetic protein 3)
- CBFA2T2 (CBFA2/RUNX1 partner transcriptional co-repressor 2)
- CCDC81 (coiled-coil domain containing 81)
- CCT2 (chaperonin containing TCP1 subunit 2)
- CD84 (CD84 molecule)
- CDH4 (cadherin 4)
- CDH6 (cadherin 6)
- CEBPZ (CCAAT enhancer binding protein zeta)
- COPS7A (COP9 signalosome subunit 7A)
- CTDSP1 (CTD small phosphatase 1)
- DDB1 (damage specific DNA binding protein 1)
- DSG2 (desmoglein 2)
- EEF1D (eukaryotic translation elongation factor 1 delta)
- EPHX2 (epoxide hydrolase 2)
- EXOSC4 (exosome component 4)
- FSD1 (fibronectin type III and SPRY domain containing 1)
- GNG13 (G protein subunit gamma 13)
- GOLGA1 (golgin A1)
- GPR63 (G protein-coupled receptor 63)
- HSPA1A (heat shock protein family A (Hsp70) member 1A)
- HUNK (hormonally up-regulated Neu-associated kinase)
- HUS1 (HUS1 checkpoint clamp component)
- ICAM3 (intercellular adhesion molecule 3)
- IFNGR1 (interferon gamma receptor 1)
- IGHM (immunoglobulin heavy constant mu)
- IL6ST (interleukin 6 cytokine family signal transducer)
- ITIH4 (inter-alpha-trypsin inhibitor heavy chain 4)
- JADE2 (jade family PHD finger 2)
- KCNJ5 (potassium inwardly rectifying channel subfamily J member 5)
- KIR3DL1 (killer cell immunoglobulin like receptor, three Ig domains and long cytoplasmic tail 1)
- LAMP5 (lysosome associated membrane protein 5)
- MRPL24 (mitochondrial ribosomal protein L24)
- MVB12B (multivesicular body subunit 12B)
- NOX1 (NADPH oxidase 1)
- NPAS1 (neuronal PAS domain protein 1)
- NRF1 (nuclear respiratory factor 1)
- PHKG2 (phosphorylase kinase catalytic subunit gamma 2)
- RBM15B (RNA binding motif protein 15B)
- RMC1 (regulator of MON1-CCZ1)
- SYNE2 (spectrin repeat containing nuclear envelope protein 2)
- TAFAZZIN (tafazzin, phospholipid-lysophospholipid transacylase)
- TBPL1 (TATA-box binding protein like 1)
- TM4SF1 (transmembrane 4 L six family member 1)
- ZNF451 (zinc finger protein 451)

Down-regulated or lower (106):
- HTR5A (5-hydroxytryptamine receptor 5A)
- RNASEH2A (ribonuclease H2 subunit A)
- IPO9 (importin 9)
- C1orf35 (chromosome 1 open reading frame 35)
- KNL1 (kinetochore scaffold 1)
- APPBP2 (amyloid beta precursor protein binding protein 2)
- C1orf21 (chromosome 1 open reading frame 21)
- LRP3 (LDL receptor related protein 3)
- ANKRA2 (ankyrin repeat family A member 2)
- CDC16 (cell division cycle 16)
- ANKRD36BP2 (ankyrin repeat domain 36B pseudogene 2)
- CYLD (CYLD lysine 63 deubiquitinase)
- APEH (acylaminoacyl-peptide hydrolase)
- BMP10 (bone morphogenetic protein 10)
- CD8B (CD8 subunit beta)
- DNAJB1 (DnaJ heat shock protein family (Hsp40) member B1)
- MAP1LC3B (microtubule associated protein 1 light chain 3 beta)
- BHLHE40 (basic helix-loop-helix family member e40)
- ALX3 (ALX homeobox 3)
- ARIH1 (ariadne RBR E3 ubiquitin protein ligase 1)
- CARMIL1 (capping protein regulator and myosin 1 linker 1)
- ARL4D (ARF like GTPase 4D)
- LMF2 (lipase maturation factor 2)
- ARSL (arylsulfatase L)
- CLDN18 (claudin 18)
- EPOR (erythropoietin receptor)
- PPP1R7 (protein phosphatase 1 regulatory subunit 7)
- APBA1 (amyloid beta precursor protein binding family A member 1)
- LPAR2 (lysophosphatidic acid receptor 2)
- NPEPL1 (aminopeptidase like 1)
- AMMECR1 (AMMECR nuclear protein 1)
- BRCA2 (BRCA2 DNA repair associated)
- CRB1 (crumbs cell polarity complex component 1)
- DPT (dermatopontin)
- ALDH3B1 (aldehyde dehydrogenase 3 family member B1)
- CAPRIN1 (cell cycle associated protein 1)
- ADAM23 (ADAM metallopeptidase domain 23)
- IGF2R (insulin like growth factor 2 receptor)
- SLC30A10 (solute carrier family 30 member 10)
- DNAH6 (dynein axonemal heavy chain 6)
- SPINK2 (serine peptidase inhibitor Kazal type 2)
- SLC14A2 (solute carrier family 14 member 2)
- PLXNB1 (plexin B1)
- FAM149B1 (family with sequence similarity 149 member B1)
- CLDN15 (claudin 15)
- AASS (aminoadipate-semialdehyde synthase)
- ATP6V1C1 (ATPase H+ transporting V1 subunit C1)
- RHOV (ras homolog family member V)
- AMIGO2 (adhesion molecule with Ig like domain 2)
- REEP4 (receptor accessory protein 4)
- CEACAM5 (CEA cell adhesion molecule 5)
- GOLGA2 (golgin A2)
- DKC1 (dyskerin pseudouridine synthase 1)
- BABAM2 (BRISC and BRCA1 A complex member 2)
- CHRD (chordin)
- BAD (BCL2 associated agonist of cell death)
- MEAK7 (MTOR associated protein MEAK7)
- TJP1 (tight junction protein 1)
- PPP1R12B (protein phosphatase 1 regulatory subunit 12B)
- ARHGAP28 (Rho GTPase activating protein 28)
- CASP1 (caspase 1)
- EED (embryonic ectoderm development)
- ASCL1 (achaete-scute family bHLH transcription factor 1)
- SPICE1 (spindle and centriole associated protein 1)
- ADAM11 (ADAM metallopeptidase domain 11)
- LYRM1 (LYR motif containing 1)
- GPRASP3 (G protein-coupled receptor associated sorting protein family member 3)
- PLSCR4 (phospholipid scramblase 4)
- CA4 (carbonic anhydrase 4)
- CYP51A1 (cytochrome P450 family 51 subfamily A member 1)
- SNAPC3 (small nuclear RNA activating complex polypeptide 3)
- PODNL1 (podocan like 1)
- COQ8A (coenzyme Q8A)
- DNAAF2 (dynein axonemal assembly factor 2)
- PLS3 (plastin 3)
- KCNK5 (potassium two pore domain channel subfamily K member 5)
- ARHGAP35 (Rho GTPase activating protein 35)
- SPAG7 (sperm associated antigen 7)
- IL27RA (interleukin 27 receptor subunit alpha)
- RPA1 (replication protein A1)
- C6orf62 (chromosome 6 open reading frame 62)
- RECK (reversion inducing cysteine rich protein with kazal motifs)
- GPLD1 (glycosylphosphatidylinositol specific phospholipase D1)
- ATP7A (ATPase copper transporting alpha)
- CCNC (cyclin C)
- CYP3A43 (cytochrome P450 family 3 subfamily A member 43)
- CDKN1A (cyclin dependent kinase inhibitor 1A)
- CEP135 (centrosomal protein 135)
- PLSCR2 (phospholipid scramblase 2)
- DMWD (DM1 locus, WD repeat containing)
- LDB3 (LIM domain binding 3)
- USP1 (ubiquitin specific peptidase 1)
- BCAT2 (branched chain amino acid transaminase 2)
- EVA1B (eva-1 homolog B)
- SLC29A1 (solute carrier family 29 member 1 (Augustine blood group))
- RIMS2 (regulating synaptic membrane exocytosis 2)
- GM2A (ganglioside GM2 activator)
- UBR7 (ubiquitin protein ligase E3 component n-recognin 7)
- CELSR3 (cadherin EGF LAG seven-pass G-type receptor 3)
- CFLAR (CASP8 and FADD like apoptosis regulator)
- RUVBL1 (RuvB like AAA ATPase 1)
- HDAC6 (histone deacetylase 6)
- REEP5 (receptor accessory protein 5)
- XPO7 (exportin 7)
- FGA (fibrinogen alpha chain)
- ERG (ETS transcription factor ERG)

Gene list: CPC006 SKMEL1 6H-cot-10b-44.4
